Organism: Homo sapiens
Source: Harmonizome dataset Carcinogenome Chemical Perturbation Carcinogenicity Signatures
Set type: small molecule perturbation
Association: gene-small molecule perturbation associations by differential expression of gene following small molecule perturbation
Measurement: gene expression by L1000 assay

Increased expression (48):
UBE2L6, STIMATE, TIMP2, NPDC1, MLLT11, MNAT1, NOTCH1, FOXO4, PLS1, DNM1, HERC6, STK10, SKIC2, BPHL, ABCC5, P4HTM, MVP, DRAP1, CBR1, FPGS, RAB11FIP1, CGRRF1, HS2ST1, FZD7, DHRS7,
S100A4, LCN2, PPARG, PRCP, MYC, SLC25A14, USP6NL, SSBP2, EGF, ELOVL6, TBC1D31, CDKN1B, PAFAH1B2, DENND2D, KCNK1, ST3GAL5, SULF1, STXBP1, FUBP3, TIAM1, DDX10, GPR137B, DYNLT3

Decreased expression (46):
- ISOC1 (isochorismatase domain containing 1)
- ICAM3 (intercellular adhesion molecule 3)
- GNAS (GNAS complex locus)
- CCNB2 (cyclin B2)
- DERA (deoxyribose-phosphate aldolase)
- ADI1 (acireductone dioxygenase 1)
- CCDC86 (coiled-coil domain containing 86)
- HMG20B (high mobility group 20B)
- TCTN1 (tectonic family member 1)
- CD320 (CD320 molecule)
- FIS1 (fission, mitochondrial 1)
- DNM1L (dynamin 1L)
- DNAJA3 (DnaJ heat shock protein family (Hsp40) member A3)
- LOC124907782 (dual specificity protein phosphatase 22)
- IARS2 (isoleucyl-tRNA synthetase 2, mitochondrial)
- SLC5A6 (solute carrier family 5 member 6)
- ST6GALNAC2 (ST6 N-acetylgalactosaminide alpha-2,6-sialyltransferase 2)
- LSM6 (LSM6 homolog, U6 small nuclear RNA and mRNA degradation associated)
- TRIB3 (tribbles pseudokinase 3)
- TLCD3A (TLC domain containing 3A)
- FAIM (Fas apoptotic inhibitory molecule)
- NFKBIA (NFKB inhibitor alpha)
- RFC2 (replication factor C subunit 2)
- ILK (integrin linked kinase)
- SLC25A13 (solute carrier family 25 member 13)
- SUV39H1 (SUV39H1 histone lysine methyltransferase)
- KEAP1 (kelch like ECH associated protein 1)
- PCNA (proliferating cell nuclear antigen)
- STAMBP (STAM binding protein)
- G3BP1 (G3BP stress granule assembly factor 1)
- PSMG1 (proteasome assembly chaperone 1)
- SPAG7 (sperm associated antigen 7)
- BCL7B (BAF chromatin remodeling complex subunit BCL7B)
- CCNB1 (cyclin B1)
- STAP2 (signal transducing adaptor family member 2)
- TMEM109 (transmembrane protein 109)
- ADSS2 (adenylosuccinate synthase 2)
- MYLK (myosin light chain kinase)
- PNKP (polynucleotide kinase 3'-phosphatase)
- FGFR4 (fibroblast growth factor receptor 4)
- LRRC41 (leucine rich repeat containing 41)
- SLBP (stem-loop histone mRNA binding protein)
- CASC3 (CASC3 exon junction complex subunit)
- TATDN2 (TatD DNase domain containing 2)
- CCNA2 (cyclin A2)
- RELB (RELB proto-oncogene, NF-kB subunit)

Set: CRCGN013_HEPG2_24H:N18
vorinostat 0.67 um perturbation at 24 h in HEPG2 (Carcinogenome)
